Organism: Homo sapiens
Source: Harmonizome dataset Tahoe Therapeutics Tahoe 100M Perturbation Atlas
Set type: drug perturbation
Association: gene-drug perturbation associations by differential expression of gene following drug perturbation
Measurement: gene expression by RNA-seq

Increased expression (100):
TXNRD1 TBC1D22A FAM13A ERO1A EGFR GCLC NAMPT RUNX1 SMAD3 CES1 CAMTA1 SOD2 NGLY1 AGO2 ZC3H11A ARRDC3 ANKRD10 HIVEP2 HNRNPU PLEC PTPRJ OGA FHIP1A GLS2 FNIP1
KANSL1 YEATS2 TMEM165 PTGS2 NDE1 FTH1 HOOK2 USP34 KIAA1217 VOPP1 PPP6R3 ERRFI1 RICTOR ANO6 MYH9 ATP13A3 ZNF292 MKI67 MYO1B MGAT5 SUCO USP9X CEMIP SMG1 UBE2O
MAP3K4 DTNA HELZ PPP1R15B KCMF1 ZFC3H1 CYLD DYNC1H1 TPD52 EP300 TAOK1 SLC6A6 BRWD3 SLTM MARF1 PRELID2 PUM2 SEMA4B ROBO1 ABLIM1 GPATCH2L SEC31A SPAG9 UBA6 BIRC3
RBPJ BRWD1 UBR5 FAT1 GNPDA1 ARFGEF2 PAPOLA NPTN STRN3 ZNF638 SLC9D1 AFF1 RNF169 ARID2 RLIM SHB CPEB2 STAT1 KDM6A EIF4B DENND4A KLC1 OGT BNIP3L NF1

Decreased expression (100):
GAPDH, TMSB10, MT2A, FTL, CEACAM6, TPT1, ACTG1, S100A10, THSD4, SEC61G, EGR1, PKM, RPLP1, RPL35A, CEACAM5, RPS3, CST3, PTMA, PHLDB2, RPS25, CAV1, PDLIM5, LOC112694756, LDHA, ASPH,
RPS6, AREG, CD55, RPL37A, RPS8, RPL31, PTPRM, CXCL8, RPS12, LAMC2, B2M, KRT7, ENO1, EIF1, CALM1, RPS24, MYL12A, IFI6, RPL34, RPL12, MT1X, S100A9, PDE4D, RPS27A, IGFBP5,
ANXA2, LAMA4, KRT18, RPLP0, RPL11, INTS6, S100A11, HSP90AA1, CAV2, POTEF, S100P, RPL23, VCL, MYOF, RPLP2, RPL19, RPS23, S100A6, SLC38A1, RPS19, TPM4, CCND1, HMGA1, RPL36, RPS29,
OSMR, RPL37, RPL30, RPS27, CPE, RPS21, RPS17, RPS14, YWHAB, IER3, NSUN6, HSP90B1, RPL8, WSB1, LOC102724023, TPI1, LPP, LMO7, SCEL, HLA-B, SLC38A2, SLC25A37, AKAP12, IGFBP3, ZSWIM6

Set: Sildenafil_NCI-H1573
Sildenafil perturbation in NCI-H1573 cell line (Tahoe Therapeutics)
